Set: isometheptene-3145
Species: Homo sapiens
Database: Harmonizome dataset CMAP Signatures of Differentially Expressed Genes for Small Molecules
Set type: small molecule perturbation
Association: gene-small molecule associations by differential expression of gene following small molecule perturbation
Measurement: gene expression by microarray

Increased expression (97):
ANGPTL2, AP5S1, APLP2, ARMCX4, BLVRB, C11orf16, CA5B, CABP2, CAMKMT, CCDC71, CD6, CDC42EP2, CDON, CEND1, CHI3L1, CLDN3, CNPY4, CTSZ, DCAKD, DNAH17, DSTYK, EDIL3, ENG, ENPP4, EZH1,
F12, FAM149A, FGF23, FOSL2, FRMD8, FUT6, GABRA2, GABRR2, GAP43, GATA4, GNL1, GOLGA8A, GPR132, GPR21, GSPT1, GUCY2F, HCFC1R1, HOXA10, HOXC8, HSPA2, HTRA1, IFIH1, IL1A, IL1RN, INPP5J,
KHK, KLF3, KLHL22, LETM1, MAST2, MINAR1, MMP25, MTHFR, MTMR3, MUC8, MXD1, MXD4, MYOZ2, NOL3, ORAI2, P2RY6, PCBP4, PDLIM5, PLPPR1, PSG1, PTGDS, PTGIR, PTPRK, RCN3, RHBDF2,
SCAND2P, SHMT1, SIRT3, SLITRK5, SNAPC2, SNCG, SRSF7, ST6GALNAC2, SULT1A2, SYN3, TGFB1, TICAM1, TLN2, TNC, TNFRSF13B, TRIM10, UROD, VIPR2, XIAP, ZNF362, ZNF407, ZNF639

Decreased expression (99):
- ACADS (acyl-CoA dehydrogenase short chain)
- ADA2 (adenosine deaminase 2)
- AGT (angiotensinogen)
- ALDH8A1 (aldehyde dehydrogenase 8 family member A1)
- ANKRD55 (ankyrin repeat domain 55)
- APH1B (aph-1B gamma-secretase subunit)
- APOBEC2 (apolipoprotein B mRNA editing enzyme catalytic subunit 2)
- ARMC7 (armadillo repeat containing 7)
- AXIN1 (axin 1)
- BEST1 (bestrophin 1)
- C1orf105 (chromosome 1 open reading frame 105)
- C1orf159 (chromosome 1 open reading frame 159)
- CD1D (CD1d molecule)
- CD34 (CD34 molecule)
- CDKL1 (cyclin dependent kinase like 1)
- CLEC2D (C-type lectin domain family 2 member D)
- CNTN1 (contactin 1)
- CPA2 (carboxypeptidase A2)
- CPNE1 (copine 1)
- CRISPLD2 (cysteine rich secretory protein LCCL domain containing 2)
- CYP2B7P (cytochrome P450 family 2 subfamily B member 7, pseudogene)
- DCAF13 (DDB1 and CUL4 associated factor 13)
- DENND2B (DENN domain containing 2B)
- DGKG (diacylglycerol kinase gamma)
- EHD3 (EH domain containing 3)
- EMILIN2 (elastin microfibril interfacer 2)
- ENTPD7 (ectonucleoside triphosphate diphosphohydrolase 7)
- ERCC2 (ERCC excision repair 2, TFIIH core complex helicase subunit)
- ERMAP (erythroblast membrane associated protein (Scianna blood group))
- FAM53B (family with sequence similarity 53 member B)
- FBXL6 (F-box and leucine rich repeat protein 6)
- FCHO1 (FCH and mu domain containing endocytic adaptor 1)
- FKBP8 (FKBP prolyl isomerase 8)
- FOXC1 (forkhead box C1)
- FOXO4 (forkhead box O4)
- GNG7 (G protein subunit gamma 7)
- HAAO (3-hydroxyanthranilate 3,4-dioxygenase)
- HLA-DMB (major histocompatibility complex, class II, DM beta)
- IDI2-AS1 (IDI2 antisense RNA 1)
- IFIT3 (interferon induced protein with tetratricopeptide repeats 3)
- IFNA14 (interferon alpha 14)
- INO80D (INO80 complex subunit D)
- IQSEC2 (IQ motif and Sec7 domain ArfGEF 2)
- LGALS4 (galectin 4)
- LHPP (phospholysine phosphohistidine inorganic pyrophosphate phosphatase)
- LILRA6 (leukocyte immunoglobulin like receptor A6)
- LINC00260 (long independently transcribed non-coding RNA 260)
- LOC100286895 (cell division cycle 27 homolog pseudogene)
- LRRK1 (leucine rich repeat kinase 1)
- MACF1 (microtubule actin crosslinking factor 1)
- MAPK8IP1 (mitogen-activated protein kinase 8 interacting protein 1)
- MFSD12 (major facilitator superfamily domain containing 12)
- MFSD6 (major facilitator superfamily domain containing 6)
- MICAL3 (microtubule associated monooxygenase, calponin and LIM domain containing 3)
- MOSPD3 (motile sperm domain containing 3)
- NR3C2 (nuclear receptor subfamily 3 group C member 2)
- OR1D2 (olfactory receptor family 1 subfamily D member 2)
- PADI1 (peptidyl arginine deiminase 1)
- PCDHGA10 (protocadherin gamma subfamily A, 10)
- PFKFB4 (6-phosphofructo-2-kinase/fructose-2,6-biphosphatase 4)
- PGAP4 (post-GPI attachment to proteins GalNAc transferase 4)
- PIGL (phosphatidylinositol glycan anchor biosynthesis class L)
- PLCD1 (phospholipase C delta 1)
- POM121L2 (POM121 transmembrane nucleoporin like 2)
- PRF1 (perforin 1)
- QPCTL (glutaminyl-peptide cyclotransferase like)
- RASAL1 (RAS protein activator like 1)
- RHOBTB2 (Rho related BTB domain containing 2)
- RNF122 (ring finger protein 122)
- SIGLEC9 (sialic acid binding Ig like lectin 9)
- SLC12A8 (solute carrier family 12 member 8)
- SLC12A9 (solute carrier family 12 member 9)
- SLC34A2 (solute carrier family 34 member 2)
- SLC4A2 (solute carrier family 4 member 2)
- SLC9A1 (solute carrier family 9 member A1)
- SMPD2 (sphingomyelin phosphodiesterase 2)
- SNAI1 (snail family transcriptional repressor 1)
- SOX12 (SRY-box transcription factor 12)
- SP140 (SP140 nuclear body protein)
- SP4 (Sp4 transcription factor)
- SPATA20 (spermatogenesis associated 20)
- SYTL2 (synaptotagmin like 2)
- TAS2R4 (taste 2 receptor member 4)
- TBC1D19 (TBC1 domain family member 19)
- TBXAS1 (thromboxane A synthase 1)
- TMEM212 (transmembrane protein 212)
- TMEM242 (transmembrane protein 242)
- TNFAIP2 (TNF alpha induced protein 2)
- TRAF1 (TNF receptor associated factor 1)
- TSNAXIP1 (translin associated factor X interacting protein 1)
- UAP1L1 (UDP-N-acetylglucosamine pyrophosphorylase 1 like 1)
- UBTD1 (ubiquitin domain containing 1)
- VEGFC (vascular endothelial growth factor C)
- WNT16 (Wnt family member 16)
- XAB2 (XPA binding protein 2)
- XKR8 (XK related 8)
- ZFHX4 (zinc finger homeobox 4)
- ZNF185 (zinc finger protein 185 with LIM domain)
- ZNF778 (zinc finger protein 778)
